Dental cavity, complex C0399396 human GSE1629 sample 175
Homo sapiens, Enrichr library Disease Perturbations from GEO

Study: GSE1629
Set type: genes differentially expressed in disease samples or models against controls
Resource: http://www.ncbi.nlm.nih.gov/geo/

Up-regulated or higher (199):
BASP1, MT1E, IGHV3-48, SERPING1, IGKV1OR2-108, CD79A, C3, BLOC1S5, RPLP0P6, SPINK5, HLA-DPA1, CFHR1, HIF1A, LRRC15, CD74, CLK2, LOC100133583, LOC100133862, SERPINA1, CHI3L2, SOD2, IGLV1-40, C4A, TNS2, ID1,
CFHR2, HBB, LAPTM5, SAT1, POU2AF1, LDHA, NAMPT, CEBPB, C1QA, CFL1, CYAT1, HLA-DQB1, SIGLEC1, GPX3, STAB1, ARHGDIB, RPLP0, CXCL8, GPR27, GUSBP11, TRPM6, PSAP, CST3, S100A8, IFITM2,
COL3A1, IGHG2, HBA1, TRPV5, IGHV4-59, HLA-DRA, C1QB, SSUH2, CXCL14, ACP5, PI3, MZB1, B2M, FTL, SDHC, PLEKHF1, APOE, HLA-DRB6, HLA-DRB1, PFN1, LOC652493, CXCL12, MAST1, NXN, CD53,
GSTK1, CFD, TNFRSF21, C1R, IGKV1-5, MLIP, SPP1, TYROBP, MT1F, IGLV2-11, FOXRED2, GPX1, MT1G, LOC100510678, HLA-DQA1, IGLV1-44, FCGR2A, IGK, ISG15, ARPC1B, FTH1, IGLV2-23, FTH1P5, MACROH2A2, C1S,
PTGS2, GRPR, SSR4, IGHM, MIR1244-3, NDUFB5, CSF1R, ADAMTS12, IFITM1, HLA-DMA, IFI27, ZCWPW2, IGHA2, TMSB10, GPNMB, IGHV4-31, HCLS1, CYBA, OLFML3, IGL, LOC100505584, RPS4Y1, ITGB2, HLA-B, CD163,
IGKV3-20, RNASE1, CISH, IGFBP4, S100A9, IGHV3-23, LOC642846, IGLC7, HLA-DMB, CAPZA1, MVP, NNMT, MMP9, IGLJ3, HLA-F, SERPINF1, CXCL13, IBSP, IGKV3D-15, CTSH, CCL18, THBS2, HLA-DPB1, FCER1G, HLA-G,
CFI, PSMA6, IGKV4-1, JCHAIN, RAB31, HLA-A, G0S2, HLA-DRB5, IL2RG, NPC2, CD14, TIMP1, HEXB, F13A1, XBP1, PABPC1, ATP1B3, SRGN, LOC100508797, CTSC, HLA-J, MPP3, LYZ, MT1H, OLFML2B,
DEPP1, HLA-C, SERPINA3, RGS2, HLA-E, ADA2, CTSB, IFI30, IER3, IGHV1-69, RGS3, IFITM3, MT1X, THBS4, CD59, IGLL3P, ACSL1, MARCKSL1, IGHA1, SAA2, IGKC, FN1, MT1HL1, MT2A

Down-regulated or lower (401):
CDKN1C, NCK2, UNC5B, COL21A1, RPS14P3, RFTN1, ATP6V1G1, GHR, CLU, RELN, PDCD4, TIAM1, GSTM3, LIMCH1, SSR2, NDFIP1, TGFBI, RPS29, MXRA7, ROBO1, CHRDL1, RAB6C, FLNA, RPL30, PFDN5,
CRYZ, SLIRP, CCNI, NDUFS4, RPL21, ARMCX6, RPL32, RPS3, LAMB2, TMBIM4, PLAAT3, RPL7A, A2M, VDAC2, CDK5RAP3, ALDH9A1, TMA7, NDN, PPDPF, COL5A3, CCN2, RPL17, EIF3E, GSTM2, RPL11,
MSL1, RPL27, ADGRG2, RPL4, RPL13, RPL36AL, RPS13, NBPF15, CPE, JAK1, ISYNA1, COX6C, EXTL2, SOD1, SEMA5A, AMPH, RPL23A, GABARAP, ITM2C, MXRA5, ADGRA2, SARAF, NSG1, EIF3H, NOTCH2NLA,
C11orf58, ZNF423, LOC728825, NES, CXADR, COL1A2, GSTM1, RAB5B, ATRAID, MME, NPTX2, TUBB, RPL37, PDGFD, PGRMC1, LDHB, SRP14, MYH10, IRX5, RPL7, VCAN, TCEA1, RPL37A, AOC3, CIRBP,
RPL26, PPP3CA, OLFML1, TUBB3, RPS12, RPL36A, COCH, FAM168B, RPL39, DBI, FXYD6, TMEM258, RPS7, XIST, NPTN, HEY1, NUCLEOLIN, MZT2A, KCTD12, NDUFC1, COX7A2L, MZT2B, OMD, HTRA1, TCEAL2,
CHCHD2, SLIT2, RPS3A, LTBP3, TGFB1, HMGN1, TSC22D1, RBMX, RPL13A, DMP1, ATP1B1, TBCA, CRABP1, RPL10A, WIF1, LGALS1, TUBB4B, LGALS3, NUDT4, ARHGAP5, NPIPA1, GLO1, ST6GALNAC2, ARHGEF17, SUMO2,
NACA, ENPP2, TAF7, EIF1, CCND3, SEC31A, CALM2, IGFBP6, EEF2, RNF187, COX7A2, ST13, DYNC1I1, BAMBI, HIGD1A, IL1R1, CSNK2B, TBCB, SCARA3, CSGALNACT1, RPL35, SPON1, RPL13AP6, HNRNPK, APP,
ARL6IP1, GPM6B, RPL35A, AOC2, TERF2IP, RRAGA, MDK, GABARAPL2, EID1, HNRNPA1P10, RPL19, TXNIP, IVNS1ABP, SNAI2, AHNAK, TRIM2, NUCKS1, FAM13A, DAD1, TMEM14A, GNAS, RPS6, SLC2A4RG, CDH12, PPIA,
PDGFRB, LUM, SLC38A2, COLEC12, FOXO3, TUBA1A, ACTG1, SNRPD2, SATB1, PTPRK, HSP90AB1, RPS4X, RPL9, NDUFA1, TBX3, MATR3, PFN2, ITM2B, CYB5R3, SEPTIN2, LMBRD1, TPT1, UBC, H1-0, UBE2E3,
IGFBP3, PRPF8, MKNK2, RPL29, RAC1, FAT1, RTL8C, GSN, COL1A1, SPOCK1, MSX1, FKBP9, GJA1, COL8A2, RPS23, ANXA2, BANF1, CYP1B1, SERINC1, JAM3, CADM1, SUMO4, SET, RBBP7, HEBP1,
MORF4L1, ATP1A2, IMPDH2, RPS17, TOMM7, IL11RA, VIM, CRISPLD2, RPS8, TSC22D3, ADIRF, RPS15, RPL8, MXI1, S100A6, DPYSL2, LBH, RPL12, MAGED1, EIF4H, HSD17B12, SLC25A3, RPL24, KIT, MAP4,
CD9, PER3, LRP1, RPS24, RPL15, PCDHGA9, TUBA1C, FDFT1, PPT1, HNRNPA1, RPS26, KLHDC2, UBB, FIS1, MORF4L2, NOP53, HEY2, DKK3, NDUFB4, RNASE4, SEM1, SELENOP, LAPTM4A, HMGN2, VPS35,
RPL22, BGN, CYFIP2, CAV1, ANXA5, PFKM, PTPRD, ZBTB16, PDGFC, NBPF10, MFAP2, FEZ2, RPL41, RPS25, EEF1A1, MGST3, CNBP, RPS27L, RPL3, ISCU, AKAP12, RPS9, PLS3, ZFAND5, MRPL33,
ACTB, BTF3, EIF4A2, NBPF14, TF, RPL34, CALCOCO2, RPS15A, PKD1P1, PHIP, TMEM204, FBLN2, DSPP, NOTCH2, UBA1, ALDH1A3, PARK7, LRP4, VPS28, ACTR10, BEX3, PTN, SELENOW, H1-10, RPL36,
YWHAQ, RTN4, CLSTN1, MAP1B, SGCE, DLX5, DAP, VAT1, TUBA1B, PLAT, CTSF, RPS27A, PTX3, HMGN3, SRP9, NLRP1, COXFA4, RPLP1, RPA1, TRMT5, MAGED2, RPS20, FAU, DSTN, JUND,
SLC20A2, PEBP1, GPC3, PDLIM1, STX18, LTBP1, SPARC, EEF1G, H3-3B, ANXA1, CCK, QDPR, WDR83OS, MOXD1, EIF3L, RPS18, TRMT112, RPL5, SESN1, RPL31, CHST2, PTGES3, ATP5F1A, PAM, COL11A2,
RPS27
